Set: PAK4 knockdown 96h HT29
Species: Homo sapiens
Database: Enrichr library L1000 Kinase and GPCR Perturbations
Set type: genes differentially expressed after knockdown, knockout, mutation or overexpression of the named gene
Resource: https://clue.io/

Up-regulated or higher (300):
MPPED1, H3C1, PHF20L1, IQSEC2, KCTD2, FGF2, H3-4, FKBP6, EVI5, RPH3A, ANGEL2, ARID4B, C3orf36, AAK1, NR3C1, PIK3R4, ATP8B2, PPP4R2, PKNOX2, KDSR, RPS29, C22orf46P, SOS2, DDX24, KLF17P1,
KCNJ4, F10, RBM6, HR, S100A6, BEGAIN, PKDREJ, MOK, NEURL1, ADAMTS6, SEMA4F, EPM2A, KRT38, PCBP3, ZNF839, ADAM7, IFNA10, SPATA31C2, KLHL35, KCNK7, KRT3, ZNF205-AS1, CEACAM21, CFAP74, DNAJC4,
ARR3, VENTXP1, LOC100128640, MAGEL2, ZFR2, ABCG4, MAP9, CDS1, CNKSR2, CTC1, FBP2, ZNF79, ZNF688, SEMA3D, ITSN2, TMEM238L, GARNL3, SLC4A1AP, TEX12, PHF24, IFT54, MMP1, CADM1, LAMA2, HABP4,
JAK3, LOC100130741, OTUD4, OR7C2, IL9R, PHYHIP, ESS2, LOC157562, APOE, TNNI3K, CACNA1G, OCM2, THRB, COL14A1, TSKS, USP6, GAS8-AS1, SPATA31F2P, SNTG2, GHRH, IL18BP, TRIM52, PKD2L1, DDX43, IL23A,
LETM1, CADM3, SLC1A4, MKRN3, KLHL22, CFAP44, BAG4, RAB31, ZFP64, QTGAL, GHSR, MPP3, DGCR5, KDM8, TERF1, ICAM1, TBCD, PMS2P4, TBCE, OXCT2, TMEM209, DHRS12, WDTC1, ZNF225, ULBP1,
ZNF550, BAP1, AP4E1, GRAP2, TBC1D22A, CCR4, PRDM2, ZNF280A, PPP4R4, ATP1B4, ANKRD34C, MTMR10, BTNL2, GNAS, RSU1, TNN, TFIP11, THAP3, WNT2B, PHF3, MEG3, SLC61A1, FLT4, MGAT5, TMEM151B,
ZMAT4, KRT84, TAF6L, H2AC4, RNFT1, DKFZP434C153, ZNF234, TBX4, NR1H2, TEX264, SFI1, TTC28, STK38, SHBG, GNB5, NCLN, ATF5, TNXB, SIK2, SENP6, GRM1, SLC49A3, SPN, IGHA1, CHRNA10,
SLC48A1, KIFC3, SULT4A1, STK11, PTPRN, ZBTB7A, C6orf47, EFCAB6, INPP5B, GPR45, RRH, TRAPPC11, RAB40A, CC2D1A, KPLCE, TMSB4Y, HTR7, APBA3, PRPF31, TCHH, GDNF, IGF2R, KCNA10, DRICH1, PRO2012,
GSTCD, RBM34, RASSF8, BTBD8, CACNA1I, CPLX2, CYLD, VWA7, PDX1, FOXD3, KRT85, H2AC15, ZNF280D, SELPLG, PTPN1, UBXN1, SPAG11A, ATXN3, KDM6B, ZIC4, HLA-DRB6, PFKFB2, IFNA7, ABHD8, OSGIN2,
FGF22, OR3A2, PCNX2, SLC18A2, ASMT, ZFP36L1, TK2, TRGV5, KRT35, TTC39A, BRAP, SPIDR, ZNF224, TREX2, GNL3LP1, CHST10, ASMTL-AS1, ANKRD36BP2, UTY, IFNA6, LY6G6E, BBS9, SQSTM1, UBC, EIF4A1,
IGSF9B, NCOA2, CPEB1, TCEAL4, RPL37, FAM66D, CAPN9, GPX5, ME2, CDKN2D, GPR176, PTGDR2, ARFGEF2, HTR1E, CPLANE2, B4GALT7, OR7A17, BTG4, CHRNG, CEACAM3, CXCR3, DHDDS, IRS4, VCPIP1, BLZF1,
RBP3, CDKN1A, TNFAIP3, ZFHX2, P3H3, CACNA1E, KRT36, PRAMEF10, CCR8, KIF3A, ZNF222, GADD45GIP1, GPR31, MAPK4, LOC257152, RETREG2, HIC1, IL1B, H4C1, POPDC2, H2BC3, LZTS1, LGALS8, PRDM5, EIF6

Down-regulated or lower (300):
LGALS13, NYX, NET1, NECTIN1, EPHA1, RPSA, NEUROD4, KIF24, DYRK1A, KDM1A, DYRK1B, SMARCC1, ULK4, LOC51145, SHOX, BIRC5, POLR2D, PKMYT1, DSCC1, TIMM17A, TMEM94, MUSK, SLC22A14, ZNF609, COL19A1,
OSBP, MMRN2, ATG10, ASIC3, HUWE1, KCNJ10, NKX3-1, RPS19, SAMD4B, AVPR2, ERCC4, HBE1, PDGFB, QSER1, RPS18, PAICS, HTR6, RPS23, CLDN11, GDAP2, CYCS, ELOA2, MAGEC2, CRYBA1, RPS24,
ST8SIA3, CHRM5, EFNA2, SLCO1A2, LMTK1, CATSPERZ, OCRL, RREB1, HAUS5, KNTC1, ISG20L2, MTHFR, CACNG5, SMG7-AS1, RPS3A, SLC35F2, CCT8, GPR135, NPY2R, PURG, VPS53, SNX1, RPLP0, SMARCD1, BMP15,
RPS10, INCENP, TMPRSS15, RPS12, ONECUT2, OCLM, GPRIN2, SEMG2, FAM110D, LOC57399, TIMM8A, RPS4X, KLK15, PCDHGC3, CHAF1A, RGR, PLAAT2, POU3F4, RPL41, MTAP, PLA2G2F, BRCA1, SPPL2B, OR7E24, SEC14L3,
MRPS12, TBX10, MC2R, SLC5A2, RAD54L2, MTNR1A, SOX21, CCDC28B, PBOV1, QPCTL, RPL23A, LOC729164, GAPDH, TSSK1B, KRTAP2-4, AKAP6, CDC25A, ZNF142, HLA-DRB4, KRTAP5-9, NAA11, AMELX, TACR1, MYO7B, MCM3AP-AS1,
ZNF324B, LOC100131298, SLC5A7, PML, PCDHGB6, ETV3, RNGTT, COX10, PREX2, SLC25A13, NPHS1, KIR2DL1, KIAA0087, ANAPC1, DNAAF8, NCBP1, GPR85, DCAF7, FBXW10B, GINS3, OSBPL7, RPL30, IL1RAPL2, DNM1L, OR10C1,
EEF2KMT, SSX7, MCF2L2, HTR4, RAD51, CRYGC, RPS6, CCL16, CENPI, HOXD12, CSTF2, PSMC3IP, GRK2, TEF, TNFSF18, POU6F2, EYA3, FAM149B1, CNDP2, CTNNA3, CLCNKB, RPLP1, SNAPC4, UTP14A, PCDHGA3,
ATOH1, INO80D, EXOG, FSHR, GJA9, ATAD5, CDC25C, PPP1R2C, GJA8, YIF1B, OGG1, BAG3, ACTR8, ARFIP2, PAK4, RPS15A, MTNR1B, SNTB2, KNOP1, TEX28, LPAL2, ADAM5, HTR1D, GP6, LOC441601,
SOX14, TFDP3, OPRM1, RPL39, API5, GPR173, CDC45, TAF1, LMTK2, CYP3A43, ZW10, BMP4, GEMIN4, RHO, IL17A, IMPG2, APBA1, PCDHGA1, MOGAT2, TAB1, TOP3A, NR1I3, EPB41L4A, SLC4A5, ST8SIA2,
RPL7A, E2F1, ADRB1, DMC1, GUCY2F, TDRD1, LOC145678, AMBN, XCR1, SMC1A, TRIM62, GMEB1, FOXE3, OR7C1, RPS15, OR1A1, OTUD7B, ZNF287, ZNF132, IQCK, RUNX2, FUT6, DIAPH2-AS1, SLC25A42, LOC100507164,
INVS, EEF1A1, TFAP4, LOC400084, MSH6, HOXB8, KLF12, UBE2O, EMILIN2, FGF16, AUNIP, RORB, UBAP2L, ZNF208, SCNN1G, RNF123, RPL32, PDPK1, F2RL3, TOM1L2, CHAT, SDHB, SENP5, GML, HOXD9,
MIER2, RPS20, GCNT4, CHRNA4, ZBTB48, CACNG4, EP400, KCNV2, NDST1, TRPV5, MASP2, ASCL3, ICOSLG, ZKSCAN1, TCP10L3, GABRR2, UCP1, CRYGB, CDKL5, LILRP2, JPT2, TBC1D29P, PLEKHG6, SCN10A, DHX34
